Sips Plant 1201 Solidago GSE93535 1
Homo sapiens, Enrichr library RNAseq Automatic GEO Signatures Human

Study: GSE93535
Set type: genes differentially expressed between conditions of a GEO RNA-seq study

Up-regulated or higher (250):
NUAK1, POLD3, XBP1, SERAC1, PCDH7, CPE, GSDME, CDKN2B, ATF4, NRG1, ASNS, MSC, FNDC1, NHSL1, TNC, SESN3, SLC1A5, ECI1, BHLHE40, CRABP2, ADGRA2, CADM3, TCEA1, GATA6, CTDSP1,
SLC22A15, ADARB1, IMPDH2, RCC2, ADAM12, SEMA5A, LMO4, TUBE1, PPME1, SGPL1, SULF1, UNC5B, THBS2, P3H1, RHOB, TENM2, ADCY7, PTX3, POSTN, NIBAN1, TSPAN18, H1-10, ARPIN, ADAMTS1, IL6,
NCOA7, PKDCC, AEBP1, RUNX2, FSTL1, PCSK5, HEPH, GAA, HAPLN1, ZMAT4, COL16A1, WARS1, IFI16, LOXL2, TPD52L1, WWC3, BGN, HTRA3, FOXP1, WNT5A, FAP, EGR1, TLE2, ARHGEF2, VEGFA,
LGR4, MTHFD1L, RPS27, ADAMTS10, PI16, ADGRG6, GOT1, TCF4, MARS1, LONP1, CCN2, ABCA9, YARS1, EIF4EBP1, SLC6A9, CCDC80, JADE1, GAS1, IARS1, SLC1A4, CDH11, DPT, AKNA, SLC2A3, XAF1,
SLFN11, ACKR3, DACT1, KCNE4, FN1, FMOD, EFEMP1, XPNPEP2, SCRG1, NUPR1, SIAH2, C3, KCND3, UACA, PHGDH, ADM2, KAZN, PEAR1, MFAP4, SNHG32, C1S, C1R, RPS20, PTPRN, ITGBL1,
TRIB3, TSC22D3, SERPINH1, COL1A1, ZSWIM4, ST3GAL1, AARS1, VLDLR, CDH2, PER3, ABC7-42404400C24.1, COL6A3, MTHFD2, GPC6, PABPC1L, RDH10, PCK2, NID1, SPOCK1, CBS, SH3PXD2A, COL12A1, PXDC1, PCSK6, COL1A2,
SFRP4, SAMD11, KCTD16, RPS6KA2, ALDH1L2, DHRS3, PDGFRB, COL5A2, PGM1, ATF5, CHAC1, RPL23AP42, ALDH7A1, NNMT, APOL6, VCAM1, TNFAIP6, RNF187, CH25H, SP1, SHMT2, FOS, CCN4, TXNIP, LHX9,
IL20RB, PPP1R13L, FOSB, MEIS2, CNN2, TMPO, FBLN1, OLFML3, COL11A1, TP53, CCN5, PXDN, KCTD15, FBLN2, CEBPG, H3-3B, PODNL1, RFLNB, MAMDC4, DPYSL3, TMEM43, SLIT3, TMEM119, HYOU1, LURAP1L,
ALPK1, XPOT, CIRBP, ARHGAP26, LDB2, GDF15, PSAT1, PTGIS, NFKBIZ, SARS1, KLF2, GTPBP2, ID4, PTGS1, CMAHP, B3GALT2, CCN1, TRPS1, KLF7, COL5A1, C1orf198, COL8A2, FIBIN, SEMA3C, RUNX1,
DPYSL2, COL3A1, HLA-B, DDIT4, THBS1, SESN2, CDKN2C, GALNT12, VWA8, WASF1, RAD21, PCOLCE, UBAC2, GAS7, DRAM1, DOCK11, LMCD1, ANGPTL2, GABRE, LOXL3, SYBU, COL15A1, ITGA11, ZCCHC8, NCAPD2

Down-regulated or lower (250):
TNFRSF10D, MAGED1, STS, PSG9, NEFL, PYGL, H2BC5, ZDHHC23, MAP1B, PSG5, USP53, PERP, TUBA1A, EPHX1, UCHL1, CD59, ARL6IP5, H2BC4, YWHAQ, RND3, ADRA2C, PANX2, DCLK1, TNFRSF10A, SCG5,
NPTXR, H1-2, LYNX1, FASN, ANO10, KRTAP2-3, CABLES1, SAMD4A, CRYAB, CYB5R1, INA, TSPAN13, GSTM3, BCL7A, MMP3, TXN, KIF3C, SERPINB2, PPP2R1B, PPP2R1A, CHPF2, PSG4, EHD1, SLC20A2, DHRS7,
RGS4, SLC38A12, JAK1, PLD5, OLFM2, DBNDD1, AL513122.2, ADCY4, GM2A, ATP8B1, TMEM59, SCFD2, IGFBP4, DCTN1, PRUNE2, TPRG1L, TRAK2, PITPNC1, PGRMC1, OSTM1, KCTD10, MBOAT7, ITGA2, ABLIM3, CXCL6,
JUP, SCG2, REEP5, MPC2, SLC1A1, PLEKHG5, FKBP1A, PSG2, H2AC19, STXBP1, CYLD, CDKN1A, MRAP2, LRP8, AMPD3, CPPED1, GABBR2, H2AC6, PRSS12, PCSK1, FLNC, TUBB2A, PLEKHG4, CLEC3B, KRTAP1-5,
MLEC, WLS, MMP1, AK5, P3H2, ITGA7, PAM, NT5E, ADAMTS4, ATP6V0E1, LPCAT1, TUBB3, MYO10, DMPK, F10, SNAPC3, NOTCH3, CDH6, IL13RA2, PCYOX1, CHST7, NQO1, WNT5B, RNF152, ASPH,
MEDAG, KDELR3, MICA, TBC1D4, SELENOT, FAM171B, CDHR3, SEMA3A, ATP2B4, GPR4, SLC6A17, KIF1C, ERG, RAB11A, TRPV2, KIAA1217, ADIRF, CORO1C, CCND1, MT-CO1, HSPB8, TM4SF1, DDR1, CCDC136, TPST2,
CYB561, PODXL, DNAJB4, LRRC3, TOR1B, APLP1, ADAM23, RMDN3, SPRN, FUCA1, F3, ABHD2, OLFM1, RSU1, MAP2K3, DCBLD2, H2BC12, KRT19, EPB41L3, RP11-295K3.1, BCL2L2, GRAMD1B, PLCB4, TP53INP2, MYO5A,
NABP1, HSPB7, CKB, NOG, NCEH1, INSIG1, PLAT, GNAI2, HSPB6, LDLR, BEX1, RASD2, CCBE1, LRRC4, CORO2B, CD36, SNCG, HAS2, FURIN, GALNT5, GPX3, S100A4, RNF11, SLC9B2, ENDOD1,
TMOD2, UBASH3B, SEMA7A, MACIR, ARMH4, CGREF1, FNDC4, APLP2, PSG1, GRB14, DENND3, GDF11, SERPINI1, PTGER2, HERC4, TIPARP, DYNLL2, H2BC12L, SMPD1, XG, FEZ2, SLC7A8, RSPO3, AP1S1, SPRY2,
TXNRD1, PCOLCE2, PLA2G15, PON2, TCF7, SERPINE2, RBPJ, SERINC2, DNER, SLC31A2, ANGPTL4, PHACTR3, GLIPR1, P2RX5, RTN3, NFASC, DUSP4, ADAMTS14, ABAT, SGIP1, TGFA, DUSP3, CCDC69, KRTAP1-1, MSN
